Gene set: LJP006 PC3 24H-radicicol-0.37
Species: Homo sapiens
Database: Enrichr library LINCS L1000 Chem Pert
Set type: genes differentially expressed after treatment with a drug or compound
Resource: https://clue.io/

Up-regulated or higher (31):
- BHLHE41 (basic helix-loop-helix family member e41)
- CAV2 (caveolin 2)
- CYB5R1 (cytochrome b5 reductase 1)
- DAPK1 (death associated protein kinase 1)
- DDX10 (DEAD-box helicase 10)
- DRC9 (dynein regulatory complex subunit 9)
- EFEMP1 (EGF-like fibulin extracellular matrix protein 1)
- GNA15 (G protein subunit alpha 15)
- HERC5 (HECT and RLD domain containing E3 ubiquitin protein ligase 5)
- ICAM1 (intercellular adhesion molecule 1)
- IFI27 (interferon alpha inducible protein 27)
- IFI44L (interferon induced protein 44 like)
- IFIT1 (interferon induced protein with tetratricopeptide repeats 1)
- IFIT3 (interferon induced protein with tetratricopeptide repeats 3)
- ISG15 (ISG15 ubiquitin like modifier)
- KCTD12 (potassium channel tetramerization domain containing 12)
- KRT18 (keratin 18)
- LAPTM4B (lysosomal protein transmembrane 4 beta)
- LEPR (leptin receptor)
- LIPG (lipase G, endothelial type)
- MFAP5 (microfibril associated protein 5)
- OAS2 (2'-5'-oligoadenylate synthetase 2)
- RSAD2 (radical S-adenosyl methionine domain containing 2)
- S100P (S100 calcium binding protein P)
- SERPINE1 (serpin family E member 1)
- SLC7A5 (solute carrier family 7 member 5)
- SNHG32 (small nucleolar RNA host gene 32)
- SRP72 (signal recognition particle 72)
- TLR4 (toll like receptor 4)
- XAF1 (XIAP associated factor 1)
- YTHDF1 (YTH N6-methyladenosine RNA binding protein F1)

Down-regulated or lower (41):
A2M ALDH3A2 AOC1 CA12 CADM1 CAMK2N1 CD44 CD9 CDK1 CEP15 DBI DENND2D ETFB ETV1 GSTA4 GSTM3 HPGD MAN1A1 MMD MMP1 MMP12 MTMR11 NEAT1 NREP NT5DC2
PCP4 PEG10 PLIN2 PRKCA QPCT RGCC RRM2 TMEM158 TMSB15A TNC TOP2A TPSAB1 TRIB1 TRIM2 TUBB2A UBE2C
